Organism: Homo sapiens
Source: Harmonizome dataset CMAP Signatures of Differentially Expressed Genes for Small Molecules
Set type: small molecule perturbation
Association: gene-small molecule associations by differential expression of gene following small molecule perturbation
Measurement: gene expression by microarray

Increased expression (97):
- TTC33 (tetratricopeptide repeat domain 33)
- USP5 (ubiquitin specific peptidase 5)
- BRAP (BRCA1 associated protein)
- TNPO2 (transportin 2)
- TPMT (thiopurine S-methyltransferase)
- FASTKD4 (FASTK mitochondrial RNA regulator 4)
- CAMSAP1 (calmodulin regulated spectrin associated protein 1)
- DIP2C (DIP2 acetate--CoA ligase C (putative))
- GTF2H2B (general transcription factor IIH subunit 2B (pseudogene))
- B9D1 (B9 domain containing 1)
- CUL9 (cullin 9)
- KLC2 (kinesin light chain 2)
- LZTS3 (leucine zipper tumor suppressor family member 3)
- CASKIN2 (CASK interacting protein 2)
- AP2S1 (adaptor related protein complex 2 subunit sigma 1)
- HLX (H2.0 like homeobox)
- CPT2 (carnitine palmitoyltransferase 2)
- SERBP1 (SERPINE1 mRNA binding protein 1)
- C17orf75 (chromosome 17 open reading frame 75)
- MCAM (melanoma cell adhesion molecule)
- PRKACA (protein kinase cAMP-activated catalytic subunit alpha)
- UBE2I (ubiquitin conjugating enzyme E2 I)
- MTF2 (metal response element binding transcription factor 2)
- MT1E (metallothionein 1E)
- DELE1 (DAP3 binding cell death enhancer 1)
- SIK3 (SIK family kinase 3)
- SPDEF (SAM pointed domain containing ETS transcription factor)
- OCEL1 (occludin/ELL domain containing 1)
- TBC1D5 (TBC1 domain family member 5)
- OSGEPL1 (O-sialoglycoprotein endopeptidase like 1)
- ATG2A (autophagy related 2A)
- KLF12 (KLF transcription factor 12)
- TMEM38B (transmembrane protein 38B)
- NNMT (nicotinamide N-methyltransferase)
- RANGAP1 (Ran GTPase activating protein 1)
- RPL31 (ribosomal protein L31)
- GDPD5 (glycerophosphodiester phosphodiesterase domain containing 5)
- CCN2 (cellular communication network factor 2)
- EGLN2 (egl-9 family hypoxia inducible factor 2)
- BTBD7 (BTB domain containing 7)
- SLC1A1 (solute carrier family 1 member 1)
- SMG5 (SMG5 nonsense mediated mRNA decay factor)
- ITPR1 (inositol 1,4,5-trisphosphate receptor type 1)
- UPF3A (UPF3A regulator of nonsense mediated mRNA decay)
- TRRAP (transformation/transcription domain associated protein)
- HHEX (hematopoietically expressed homeobox)
- CEP164 (centrosomal protein 164)
- RPS6KB1 (ribosomal protein S6 kinase B1)
- B3GNT3 (UDP-GlcNAc:betaGal beta-1,3-N-acetylglucosaminyltransferase 3)
- ORAI2 (ORAI calcium release-activated calcium modulator 2)
- SMARCA2 (SWI/SNF related BAF chromatin remodeling complex subunit ATPase 2)
- GNAZ (G protein subunit alpha z)
- RPS10P5 (ribosomal protein S10 pseudogene 5)
- SNX1 (sorting nexin 1)
- PBLD (phenazine biosynthesis like protein domain containing)
- TGM2 (transglutaminase 2)
- HAUS6 (HAUS augmin like complex subunit 6)
- RANBP17 (RAN binding protein 17)
- FKBPL (FKBP prolyl isomerase like)
- NBEAL2 (neurobeachin like 2)
- DST (dystonin)
- NR1H2 (nuclear receptor subfamily 1 group H member 2)
- DNPH1 (2'-deoxynucleoside 5'-phosphate N-hydrolase 1)
- ADISSP (adipose secreted signaling protein)
- PRKCA (protein kinase C alpha)
- APLP1 (amyloid beta precursor like protein 1)
- NR2F2 (nuclear receptor subfamily 2 group F member 2)
- IL33R (interleukin 33 receptor)
- PAK4 (p21 (RAC1) activated kinase 4)
- METTL25B (methyltransferase like 25B)
- TAB2 (TGF-beta activated kinase 1 (MAP3K7) binding protein 2)
- RNMT (RNA guanine-7 methyltransferase)
- PLEKHA6 (pleckstrin homology domain containing A6)
- XRCC4 (X-ray repair cross complementing 4)
- DYNC2H1 (dynein cytoplasmic 2 heavy chain 1)
- RAB29 (RAB29, member RAS oncogene family)
- CCDC93 (CCC complex scaffolding subunit CCDC93)
- MDC1 (mediator of DNA damage checkpoint 1)
- ITFG2 (integrin alpha FG-GAP repeat containing 2)
- NUP50 (nucleoporin 50)
- HNMT (histamine N-methyltransferase)
- SLC25A44 (solute carrier family 25 member 44)
- TRIM2 (tripartite motif containing 2)
- GPALPP1 (GPALPP motifs containing 1)
- MAP4 (microtubule associated protein 4)
- RBCK1 (RANBP2-type and C3HC4-type zinc finger containing 1)
- SMCHD1 (structural maintenance of chromosomes flexible hinge domain containing 1)
- COQ7 (coenzyme Q7, hydroxylase)
- PHTF1 (putative homeodomain transcription factor 1)
- SLC31A1 (solute carrier family 31 member 1)
- TMEM267 (transmembrane protein 267)
- NR2C1 (nuclear receptor subfamily 2 group C member 1)
- BTN3A1 (butyrophilin subfamily 3 member A1)
- ISG20 (interferon stimulated exonuclease gene 20)
- BBS4 (Bardet-Biedl syndrome 4)
- NDUFAF7 (NADH:ubiquinone oxidoreductase complex assembly factor 7)
- CEMIP2 (cell migration inducing hyaluronidase 2)

Decreased expression (99):
- ZNF267 (zinc finger protein 267)
- IFIT2 (interferon induced protein with tetratricopeptide repeats 2)
- AAAS (aladin WD repeat nucleoporin)
- TAOK1 (TAO kinase 1)
- IL6 (interleukin 6)
- ZSCAN16 (zinc finger and SCAN domain containing 16)
- SIGLEC15 (sialic acid binding Ig like lectin 15)
- RNF123 (ring finger protein 123)
- ZMAT5 (zinc finger matrin-type 5)
- MBTD1 (mbt domain containing 1)
- SDC3 (syndecan 3)
- TESK2 (testis associated actin remodelling kinase 2)
- BSPRY (B-box and SPRY domain containing)
- GAMT (guanidinoacetate N-methyltransferase)
- B3GNT2 (UDP-GlcNAc:betaGal beta-1,3-N-acetylglucosaminyltransferase 2)
- GARRE1 (granule associated Rac and RHOG effector 1)
- PARD6A (par-6 family cell polarity regulator alpha)
- PSENEN (presenilin enhancer, gamma-secretase subunit)
- TMEM62 (transmembrane protein 62)
- KLF2 (KLF transcription factor 2)
- PROSER1 (proline and serine rich 1)
- LSM14B (LSM family member 14B)
- GPRASP1 (G protein-coupled receptor associated sorting protein 1)
- ALKBH1 (alkB homolog 1, histone H2A dioxygenase)
- MRPL28 (mitochondrial ribosomal protein L28)
- ARID3B (AT-rich interaction domain 3B)
- IFT56 (intraflagellar transport 56)
- ARHGEF5 (Rho guanine nucleotide exchange factor 5)
- DUSP9 (dual specificity phosphatase 9)
- RNF19A (ring finger protein 19A, RBR E3 ubiquitin protein ligase)
- MOSPD3 (motile sperm domain containing 3)
- RESF1 (retroelement silencing factor 1)
- TAGLN3 (transgelin 3)
- PRMT7 (protein arginine methyltransferase 7)
- KCTD7 (potassium channel tetramerization domain containing 7)
- POMT2 (protein O-mannosyltransferase 2)
- RAB3A (RAB3A, member RAS oncogene family)
- GUCY1A1 (guanylate cyclase 1 soluble subunit alpha 1)
- ZNF350 (zinc finger protein 350)
- BCL2L2 (BCL2 like 2)
- POM121 (POM121 transmembrane nucleoporin)
- SLC8B1 (solute carrier family 8 member B1)
- SPSB1 (splA/ryanodine receptor domain and SOCS box containing 1)
- CYP20A1 (cytochrome P450 family 20 subfamily A member 1)
- ERCC2 (ERCC excision repair 2, TFIIH core complex helicase subunit)
- PECR (peroxisomal trans-2-enoyl-CoA reductase)
- TPK1 (thiamin pyrophosphokinase 1)
- MGC12488
- BCKDK (branched chain keto acid dehydrogenase kinase)
- BCL7C (BAF chromatin remodeling complex subunit BCL7C)
- HPSE (heparanase)
- PPP2R2D (protein phosphatase 2 regulatory subunit Bdelta)
- VPS39 (VPS39 subunit of HOPS complex)
- RPUSD2 (RNA pseudouridine synthase domain containing 2)
- ABCA7 (ATP binding cassette subfamily A member 7)
- ZC3H12A (zinc finger CCCH-type containing 12A)
- RCBTB1 (RCC1 and BTB domain containing protein 1)
- PLD3 (phospholipase D family member 3)
- VPS35L (VPS35 endosomal protein sorting factor like)
- MTMR14 (myotubularin related protein 14)
- CCP110 (centriolar coiled-coil protein 110)
- SEC61A2 (SEC61 translocon subunit alpha 2)
- PAQR4 (progestin and adipoQ receptor family member 4)
- MFSD11 (major facilitator superfamily domain containing 11)
- RPH3AL (rabphilin 3A like (without C2 domains))
- TRMT11 (tRNA methyltransferase 11)
- PLCD1 (phospholipase C delta 1)
- CWC25 (CWC25 spliceosome associated protein)
- TSKU (tsukushi, small leucine rich proteoglycan)
- HSD17B11 (hydroxysteroid 17-beta dehydrogenase 11)
- TMEM177 (transmembrane protein 177)
- RSPH14 (radial spoke head 14 homolog)
- CUTC (cutC copper transporter)
- MCTP1 (multiple C2 and transmembrane domain containing 1)
- KDM5C (lysine demethylase 5C)
- CHKB (choline kinase beta)
- RUNX1-IT1 (RUNX1 intronic transcript 1)
- MYO1E (myosin IE)
- PYCARD (PYD and CARD domain containing)
- CNNM4 (cyclin and CBS domain divalent metal cation transport mediator 4)
- FGD6 (FYVE, RhoGEF and PH domain containing 6)
- IRF9 (interferon regulatory factor 9)
- ANKEF1 (ankyrin repeat and EF-hand domain containing 1)
- LY6E (lymphocyte antigen 6 family member E)
- VEZT (vezatin, adherens junctions transmembrane protein)
- THAP7 (THAP domain containing 7)
- DIP2A (DIP2 acetate--CoA ligase A)
- TIMM10B (translocase of inner mitochondrial membrane 10B)
- SPRING1 (SREBF pathway regulator in golgi 1)
- CFAP44 (cilia and flagella associated protein 44)
- TXNL4B (thioredoxin like 4B)
- P2RX5 (purinergic receptor P2X 5)
- CEMIP (cell migration inducing hyaluronidase 1)
- BCORL1 (BCL6 corepressor like 1)
- FBXO46 (F-box protein 46)
- AXIN1 (axin 1)
- TBC1D19 (TBC1 domain family member 19)
- ACTR3B (actin related protein 3B)
- RBL1 (RB transcriptional corepressor like 1)

Set: SC-19220-7095
